TRIB3 knockdown 96h HCC515
Homo sapiens, Enrichr library L1000 Kinase and GPCR Perturbations

Set type: genes differentially expressed after knockdown, knockout, mutation or overexpression of the named gene
Resource: https://clue.io/

Up-regulated or higher (300):
MGAT5, NDUFB7, PDK2, LOC145678, ATF7IP, TBC1D22B, MCAM, ROBO4, FAM20B, GIPR, CACNA1C, MAPK4, PAGR1, DLX4, CARD14, PLAAT2, SH2D3C, KXD1, PHF2, BRME1, PRY, NT5C, AKAP9, BMP3, PGK2,
LOC100288594, ST3GAL4, BBC3, C3orf18, PRPH2, PCDHA10, MYCT1, EPO, PRMT2, GABRG3, NEU2, ULK4, EXOSC1, RRAD, PGF, CRACDL, GPR45, MARS1, H6PD, SERGEF, GOLGA2, IFNA21, GBX1, RPL7A, FLJ20712,
RREB1, BTRC, FAM182A, MUSK, GVINP1, TRAK2, OR3A3, F2RL3, MYH15, TRPM8, CADPS, BAZ2B, ADH6, ALKBH4, DRC4, LINC00474, PTGS2, PRRX2, MOGAT2, HR, GRIN1, OPRD1, RECK, BAIAP3, DHX58,
BAZ1B, ABI2, NLGN3, OTOR, ABCC9, OR7E19P, NKX2-5, ADCY8, KIF24, PCDHGA11, ATP10A, CDX2, SCN4A, CAMTA1, KRTAP4-7, GUCA1B, TMPRSS5, TLX1, NPR3, TULP1, LILRB5, LPAL2, FGF23, VENTX, PLD1,
MAP7, TBR1, TRADD, RPL17, DNASE2, GTPBP10, DPF1, RUVBL1, HOXC10, USP34, MYO7B, GRIK5, EFNA2, KLF17P1, TNXB, HK1, EIF2B5, GABRB3, AMN, ETV7, NSUN7, TRIM48, ZNF362, PGM5, GOLGA8G,
MMP27, NPC1, NXPH3, IFNA1, PIN1P1, CABP5, PDAP1, PIGQ, ROS1, KCNJ14, RPL19, LOC79999, FCN2, SMIM2, FUT5, SNRPN, ITGB1, ADRA1A, C14ORF56, OR1F2P, DYM, IQSEC3, ROM1, CFAP46, C3orf36,
MYCNOS, LOC100294145, CRYGB, GPR32, TBX10, LMAN2, FETUB, MTMR8, RTEL1, GALR1, ZMYM4, SLC49A3, FLJ42627, NEUROD4, HS3ST3B1, PAX4, OR3A2, C13ORF41, MIA2, STK10, APBB1, KCNC4, ZFYVE9, LINC02249, LHX1,
CDH9, COLQ, INE1, PTPRJ, FLJ11710, GJA9, LRRN2, LY6G6C, GCKR, TAAR3P, SYT12, OR7E24, SNPH, PIK3C2G, PRSS53, PIK3C3, POU6F1, CDC27, RBP3, FFAR3, LARP4B, B9D2, KCNC2, STAB2, MNX1,
KDM5A, TBX4, PART1, ADGRV1, KRIT1, HCRT, PPP1R3A, TAS2R13, ADD2, POM121L2, CACNA1S, HOXD9, CNKSR1, YME1L1, CBX8, ATP1B4, LGALS13, CCDC33, GJC2, DYRK1B, RARG, TAOK2, HNF4G, STAMBPL1, CRX,
CYP2A13, GFM1, HOXD13, PCSK7, FAM90A1, N4BP2L2-IT2, C2CD2, ZBP1, PMS2P2, UBA6, FASLG, GNAT3, LMTK2, LAX1, FDFT1, TRGV5, MIER2, ACVR1B, BTBD18, TTTY2, TXNL4A, CCR6, TNPO2, S100G, RNF121,
MAPRE3, WNT8B, SPTBN4, PCDHGA9, KRT83, GIPC2, ATP8A2, TBX2, C1QTNF1, CASP4, SHC3, COL19A1, PRDM9, DUX1, BACE2, MAML3, GNAT1, XPO7, ASIC4, RAX, CHST5, REPS1, MIR600HG, CYP2A7P1, SNED1,
ACOX1, CD226, ARSD, IGH, C1orf159, KCNK7, SLC19A4P, CREBBP, PHC3, KCNA10, CCDC134, FAM66D, ZBTB22, ARMCX4, BTN2A3P, KCNAB3, FOXL1, PKDREJ, BEST1, MTOR, GPR135, USP49, LINC01587, EDA, CRHR1

Down-regulated or lower (300):
RBM12B-AS1, CNOT9, OSER1, C5AR2, TIMM8A, NFYC, TECPR2, PTH1R, KANSL3, SHC1, SUV39H2, GPR50, ZNF79, CACNB4, TBC1D22A, RPN1, ST20, FOXRED2, DOP1A, SIRT4, KCNQ3, EEF2KMT, FAM3A, OCLM, SLC26A6,
POLR1F, DCLRE1B, ERAP2, NRIP2, RAB28, BRCA2, IGHV5-78, NELFA, BBS10, NPAP1, ZNF174, ZNF44, TRPC2, IL4, SLC38A1, MYL5, TPT1, ATG13, SOCS7, ANGPT4, ZNF250, HNF4A, PHYHIP, GTF2F2, TELO2,
IQCE, SHB, SCIN, FBXL18, CDCA8, VAV2, FRS3, TTI2, TRAIP, ELL2, LDHAL6B, PMS2P4, SMPD1, AOC2, ZNF484, LGALS14, ATXN7L1, CCDC85C, LOC646934, DNAJC16, OR7C1, DUX4L8, EXOG, NCLN, PLEKHM1,
CEP63, BTBD7, KMT2A, DESI1, C11orf24, GJD2, LOC100506162, MAPKAPK5-AS1, GDF5, ADAM20, NOP14-AS1, NUP214, EEF1AKMT2, ARFGEF2, GEMIN7, RPS24, RBM4B, SETD4, ACTR8, LRRC75B, ZNF208, BLCAP, TAF4, ZP2, FAM86C1P,
KCNC3, SYNGR4, STX2, SELL, PKIG, FKBP4, FAM86B1, CEP72, H4C13, KCNA4, AURKC, KCNK13, LENEP, SETD2, KLHL20, ZDHHC24, PDE12, RPS13, CHRM5, TMEM143, BUB1B, CEP152, RGS12, MRTFA, RPL9,
GABARAPL3, CNGB3, THRA, IDUA, THAP9, DCAF17, ATP9B, HUS1, TPI1, DPYSL4, NSDHL, TIMELESS, H2AP, RMI1, ASCL3, TSPAN2, ZKSCAN3, TMEM209, PRAMEF12, NDUFA6, SOX30, RNF32, CDH8, ARHGAP26, NXF3,
KLHL35, LOC100130741, PDPR, USP2, DCAKD, CDKL5, BICDL1, ONECUT2, GAD2, CHRNB4, UPK3A, NAA35, LINC01558, HCG4, AFF2, CDK13, PHF20L1, EEF1A1, GADD45A, XCR1, HTR4, RPL21, CPAP, AMIGO2, SPTLC3,
MFAP3L, KDM4D, ZNF778, GTF2A1, HRH2, DNAJC28, OPN1SW, OSBPL10, CACTIN, FAM193A, CPVL, FAM204A, SCN5A, MYO10, DHRS7, GPR6, INTS15, ZCCHC4, QPCTL, EXO5, TES, ABHD8, CYRIB, ODAD2, ZSWIM1,
OPRL1, GPR137, TTLL12, RNASEH2B, RPS10, PPIA, PKNOX1, PLA2G4A, C1orf50, KRT37, MRPS18C, HTR5A, SLC18A3, EVI5, FH, SBSPON, CD80, PRDM2, NF2, SLCO1A2, PRUNE1, TMEM120B, CNTNAP3B, RNF8, FBXO41,
ZNF142, DOCK2, TTI1, CRTC1, TBCD, ZIC4, PVT1, RPL23A, SETDB1, ZBTB14, ARL15, SERPINA10, PSME3IP1, CDH7, POU4F2, PIAS2, ZFP2, PDE11A, DSN1, KCNJ5, MTRF1L, KAT6B, LRCH1, RASSF8, VPS53,
POLR1E, TMF1, ACADVL, SIRT6, PCNA, RFX2, FAM106A, PIDD1, BTK, HSD17B3, KATNBL1, BTG4, F2, ZSCAN32, NCBP1, PHAF1, GALR3, NFYB, POLR2A, DIDO1, ZNF197, DCAF4, MTM1, DDX28, SPATA2,
ASMTL-AS1, H3-4, IFNA6, PLAA, CEP170B, LETM1, SHARPIN, PGGT1B, YY2, MRPS11, PACS1, RPL41, ATP11A, KCNK15, MEPE, SLC12A4, ZHX3, RBMX2, RPS4X, DOT1L, MAP1A, TMEM144, ANKRD26, DTNB, SNX27
